# CPC006 THP1 6H-b675700.cdx-0.04

Organism: Homo sapiens
Source: Enrichr library LINCS L1000 Chem Pert
Set type: genes differentially expressed after treatment with a drug or compound
Resource: https://clue.io/

Up-regulated or higher (129):
ARHGEF6, CLOCK, HUS1, MRM2, SLC25A13, GRID2, HSPH1, IQSEC3, PMPCA, PLEKHH3, NCR3, PNLIPRP2, CNTN1, ERLIN1, MELK, EPOR, ANKRD12, IPPK, ANKRA2, NPAS1, PKP3, NTRK2, STIMATE, CCND2, NR2F6,
ADCY2, MVB12B, HGD, ESR1, HUNK, RITA1, PTK2B, APOE, ADH5, COPZ1, KNL1, CD81, CGREF1, CXCL10, COL4A3, ATP6V0A2, AKAP8L, DICER1, ARID4B, ITGB3, KCTD13, KRIT1, ENPP1, JMJD7, KDM5B,
HADHA, ASRGL1, AKAP13, PHGDH, LDLRAP1, BAG3, PMP22, C6orf62, MRPL24, HOMER2, TMEM258, BAP1, GUCY1B2, CDHR1, ZNF10, ATP13A1, STX1A, SPACA9, LOXL1, ZNF451, CDC14B, ANXA2P1, EPS8, XK, FAM131B,
KIF15, EMILIN1, NREP, HMBS, CAPN11, DECR2, ST3GAL6, DMAC2, CFH, CCNB1, HDGFL3, IGHM, RARB, EP300, ARIH1, KRT38, PTPRC, HNRNPH2, MTCL1, ZNF586, ACAA2, CR2, MAB21L1, CAPRIN1, KLHL27,
ADCYAP1, NPBWR2, ANXA2P2, DCAF6, CCL25, CDH3, NAXD, MAP2K2, ARHGAP19, CLIP1, UBR7, ARFGAP1, CLN3, AASS, AOX1, AKAP9, C5, UBQLN2, CTBP2, MPP3, IGHA1, BIRC3, SH3BP5, ADRA2C, PLA2G2E,
HSP90B1, DENR, DDX28, MARS1

Down-regulated or lower (91):
- ABCA6 (ATP binding cassette subfamily A member 6)
- ABHD5 (abhydrolase domain containing 5, lysophosphatidic acid acyltransferase)
- ABI2 (abl interactor 2)
- ACKR4 (atypical chemokine receptor 4)
- ACOT7 (acyl-CoA thioesterase 7)
- ACYP2 (acylphosphatase 2)
- ADK (adenosine kinase)
- ADRA1A (adrenoceptor alpha 1A)
- ADRB3 (adrenoceptor beta 3)
- AHCYL2 (adenosylhomocysteinase like 2)
- APRT (adenine phosphoribosyltransferase)
- ARF1 (ARF GTPase 1)
- ARHGEF12 (Rho guanine nucleotide exchange factor 12)
- ARID5B (AT-rich interaction domain 5B)
- ARL6IP4 (ARF like GTPase 6 interacting protein 4)
- ASB4 (ankyrin repeat and SOCS box containing 4)
- ATG3 (autophagy related 3)
- ATP2C2 (ATPase secretory pathway Ca2+ transporting 2)
- BAIAP2 (BAR/IMD domain containing adaptor protein 2)
- C2 (complement C2)
- CACNB1 (calcium voltage-gated channel auxiliary subunit beta 1)
- CASP6 (caspase 6)
- CAST (calpastatin)
- CCL18 (C-C motif chemokine ligand 18)
- CD164 (CD164 molecule)
- CD68 (CD68 molecule)
- CDC20 (cell division cycle 20)
- CDC45 (cell division cycle 45)
- CDH19 (cadherin 19)
- CEMP1 (cementum protein 1)
- CEP85 (centrosomal protein 85)
- CHGA (chromogranin A)
- CLINT1 (clathrin interactor 1)
- CLTB (clathrin light chain B)
- CPNE6 (copine 6)
- CSF1 (colony stimulating factor 1)
- CTTN (cortactin)
- DNPEP (aspartyl aminopeptidase)
- EPB41L2 (erythrocyte membrane protein band 4.1 like 2)
- EPHX2 (epoxide hydrolase 2)
- EPRS1 (glutamyl-prolyl-tRNA synthetase 1)
- EYA2 (EYA transcriptional coactivator and phosphatase 2)
- FDFT1 (farnesyl-diphosphate farnesyltransferase 1)
- FPGS (folylpolyglutamate synthase)
- GALR3 (galanin receptor 3)
- GATA3 (GATA binding protein 3)
- GCAT (glycine C-acetyltransferase)
- GH1 (growth hormone 1)
- GNRHR (gonadotropin releasing hormone receptor)
- GOSR2 (golgi SNAP receptor complex member 2)
- GPATCH8 (G-patch domain containing 8)
- HDAC6 (histone deacetylase 6)
- HEMK1 (HemK methyltransferase 1, mitochondrial release factors N(5)-glutamine)
- IER3 (immediate early response 3)
- IL15 (interleukin 15)
- IL1R1 (interleukin 1 receptor type 1)
- INHBA (inhibin subunit beta A)
- ITGA1 (integrin subunit alpha 1)
- ITGA10 (integrin subunit alpha 10)
- ITIH4 (inter-alpha-trypsin inhibitor heavy chain 4)
- ITSN1 (intersectin 1)
- KIF5B (kinesin family member 5B)
- KLHDC8A (kelch domain containing 8A)
- LAMA3 (laminin subunit alpha 3)
- MAPKAPK2 (MAPK activated protein kinase 2)
- NQO2 (N-ribosyldihydronicotinamide:quinone dehydrogenase 2)
- NR5A2 (nuclear receptor subfamily 5 group A member 2)
- PAIP1 (poly(A) binding protein interacting protein 1)
- PAK6 (p21 (RAC1) activated kinase 6)
- PCM1 (pericentriolar material 1)
- PIK3C3 (phosphatidylinositol 3-kinase catalytic subunit type 3)
- PIK3R4 (phosphoinositide-3-kinase regulatory subunit 4)
- POLR2K (RNA polymerase II, I and III subunit K)
- PRUNE1 (prune exopolyphosphatase 1)
- PSMB10 (proteasome 20S subunit beta 10)
- QTGAL (queuosine-tRNA galactosyltransferase)
- RAC2 (Rac family small GTPase 2)
- RBM6 (RNA binding motif protein 6)
- RBMS1 (RNA binding motif single stranded interacting protein 1)
- RMC1 (regulator of MON1-CCZ1)
- RPS6KA1 (ribosomal protein S6 kinase A1)
- SKIC2 (SKI2 subunit of superkiller complex)
- SMARCC1 (SWI/SNF related BAF chromatin remodeling complex subunit C1)
- SMNDC1 (survival motor neuron domain containing 1)
- ST6GAL1 (ST6 beta-galactoside alpha-2,6-sialyltransferase 1)
- TRIB1 (tribbles pseudokinase 1)
- TRMT5 (tRNA methyltransferase 5)
- WASHC3 (WASH complex subunit 3)
- ZNF443 (zinc finger protein 443)
- ZNF451 (zinc finger protein 451)
- ZNF862 (zinc finger protein 862)
